CPC009 A549 24H-geldanamycin-10.0
Homo sapiens, Enrichr library LINCS L1000 Chem Pert

Set type: genes differentially expressed after treatment with a drug or compound
Resource: https://clue.io/

Up-regulated or higher (90):
OGT, KRT31, NPRL3, MAP4K5, CLCNKB, PPP1R9A, GNL3L, FMR1, ZWINT, KARS1, DPYSL4, TAPBPL, ULK2, CLU, FBLN2, CEP68, ARHGDIA, ZXDB, TBC1D1, FBXO24, KBTBD11, CYP2A7P1, SULT1E1, HTR3A, RTN3,
TAX1BP1, IGF2R, PUS7L, BLOC1S1, MAPRE3, PRY, CD4, PRG4, NQO2, IL16, PMS2P5, DICER1, TCP10L3, RB1, GNG5, KCNK7, CDK19, KLF3-AS1, HMOX1, BLNK, KNG1, DTL, CYFIP1, HESX1, SPACA9,
PNP, ZWILCH, RBPMS, CHD5, ZXDC, KAT7, PNOC, SPDL1, GREM1, HUNK, KRIT1, APOBEC3A, IFNA2, KHDRBS3, MTF2, NRG1, ITPR1, TIMM22, CCKBR, KIF15, AGPAT5, TGM2, SYNRG, DYNC1LI2, PID1,
MOG, HUS1, VIPAS39, RENBP, KHSRP, LOC145678, INF2, ADAMTS8, GABBR2, DPF2, IGFALS, P2RY13, PKP3, MSX1, LMO4

Down-regulated or lower (92):
ABCF3 ACACB ACOX1 ADAR ADM ALOXE3 ANKRA2 APMAP APOE ARHGAP35 ARL3 ARNT ARPC2 ARPP19 ASPH ATF4 ATG9A ATP2C1 ATP6V1D BABAM2 BBX BCL10 BFAR BTC BTD
C10orf95 CACNA1I CARMIL1 CASP3 CCDC33 CCHCR1 CCL5 CCT3 CD33 CDC14B CDC40 CFLAR CHRNG COPZ2 CPNE6 CREB3L1 CSNK2A2 CYP4A11 CYTL1 DCAF6 DHRS9 DICER1 DNAI2 DNAJC4 DNASE1L1
DPT DPYD EDA EHD1 EHMT1 EMC9 ENPP1 ESS2 FAIM FAM149B1 FNDC4 GABRR2 GFI1B GTF2E2 HAGH HEBP1 HGFAC HLA-DRA HLF HLTF HS3ST1 IGFBP1 IL1B IPO13 LSM14A
NALF2 NOP14-AS1 NPR2 PAFAH1B3 PGM1 PRKACA PRKCD PSMG1 PTGS1 RBM15B REX1BD RFX5 RPP38 SATB1 SKIC2 TMEM230 TMEM97
